# CPC008 PC3 24H-BRD-K01896723-10.0

Organism: Homo sapiens
Source: Enrichr library LINCS L1000 Chem Pert
Set type: genes differentially expressed after treatment with a drug or compound
Resource: https://clue.io/

Up-regulated or higher (79):
AARS1, ADARB1, ADCY9, AGER, AKAP13, ANGPT2, AP2S1, ASS1, ATG9A, ATP2A3, ATP2B2, ATXN10, ATXN2L, BCL7C, BNIP3, CALU, CAPG, CASP1, CCDC7, CCNC, CCND2, CDC25C, CDK10, CDKN2D, CHML,
CMAS, CYP2W1, DICER1, DYRK2, ECEL1, EID1, ENDOU, ENPP1, ERAL1, H2AZ1, HUNK, ITGB5, KCND3, KCNK5, KLHL22, KRT4, KRT5, LDB1, LOXL2, MAP2K2, MAPKBP1, MAPRE3, MEIS3P1, MT1G, MTMR7,
NBR1, NCR3, NOS2, NOX4, NPEPL1, NPFFR1, NPR2, NPR3, NR3C1, NR4A2, NR4A3, NUDT18, PKLR, PPFIBP2, PPIA, PRR14, PTMA, RALGDS, REEP4, RNF19B, RPA1, RREB1, SMNDC1, TAF1A, TBC1D1,
TG, TNFRSF25, TP53AIP1, UBAP2L

Down-regulated or lower (104):
ABCA5, ABCF1, ABHD6, ACKR5, ACTL7A, ADAMTS2, ADD3, AKR1C1, AKT3, AMACR, AMDHD2, AMT, AMZ2, AP3S2, APEH, APOC1, ARHGAP25, ARIH2, ARPP19, ASAP3, ASMT, ATP5MG, ATP9A, ATXN7L1, B3GALT1,
BABAM2, BCAT1, BHLHE40, BLNK, BLOC1S1, BNC2, BSPRY, BTG1, C1GALT1, CA7, CACNB1, CALML5, CCR9, CD84, CDK6, CEP83, CES3, CHD3, CHIC2, CHMP6, CLN8, CNOT4, COL8A1, COMT, CRB1,
CRHR2, CRISP1, CTSD, DEGS1, DHRS2, DIAPH1, DNAH17, DNAJC4, DSG2, DUSP3, EED, EIF2B3, ELF5, EML3, ESPL1, FBXL6, FGFR2, FIS1, GGA2, GLI2, GNPDA1, GRIN2C, HCN2, HESX1, HFE,
HIKESHI, HOXD10, HROB, HTR3B, IFNA2, IKBKE, IQGAP1, JADE2, KIF14, LAGE3, LYRM1, METRN, MYL9, PARP1, PHGDH, PRR7, PSMC6, PSMD2, RAB11B, SFN, SH3BP5, SMIM8, STAT3, SYPL1, TBP,
TIMP2, TLE1, ZNF862, ZNF91
